Organism: Homo sapiens
Source: Enrichr library LINCS L1000 Chem Pert Consensus Sigs
Set type: genes differentially expressed after treatment with a drug or compound
Resource: https://maayanlab.cloud/sigcom-lincs/#/Download

Up-regulated or higher (249):
AKAP12, FABP4, WTAP, CDH2, GPR17, MICU2, PNMA2, TMED5, C1S, FGL1, ZFPM2, SERPINA3, PPIF, SLC1A4, FTH1, NT5E, SPATA2L, HLA-DOB, CKS2, TMEM158, APOC2, CHI3L1, RAB29, G3BP2, MT1F,
CIRBP, IL17RB, HS3ST1, CORO1C, OMG, CLSTN3, DNAJC12, PCSK1N, TRIM9, SEC23A, CNIH1, CFI, BCAS1, CAPG, PCLAF, GREB1, STAG2, TOMM70, ZWINT, ANXA6, GMFB, FJX1, TMED9, SPTLC1, GLIPR1,
GABBR1, ETS1, ATP2B1, CCL20, LGALS1, LYZ, TXNDC9, CENPU, CRYL1, POSTN, ASCL1, NUP85, MAPK1IP1L, SCAND1, KLK5, NSL1, GRIA2, CKLF, CGRRF1, SCG5, TM9SF3, ABAT, STIMATE, GSDME, EGR2,
UCHL1, ARPP19, MAPT, PMP2, CDC25B, PLSCR3, CDC73, MAOB, DRAM1, PHLDA2, RNF167, APMAP, ANXA5, STEAP1, BTK, TIMP4, RUFY3, ATP6V1D, KMO, RASSF2, SPTSSA, GRAMD1C, CCNA1, CHRDL1, CSPG5,
HGD, TFRC, TUBB2A, FABP7, IGFBP2, METRN, ITIH2, IFI6, MAP4K4, MRPL58, CDKN1A, GTPBP8, APOD, MAGEH1, MT3, GPX3, FAIM2, ISG15, PXMP2, SH3BGRL, APOBEC3B, DPP6, SRP54, LSM5, SCN3A,
ITGAV, TMEM165, MYBL1, PRKACB, PPP4C, ETNK1, SLC35D2, LGALS3, MMP1, OSBPL8, ASTN1, PDE4B, PPP1R3C, MCUB, PDCD4, CCND2, LMO4, PDIA3, STMN4, PDZK1IP1, SPCS3, HEXB, DNM3, RBP1, PLEKHB1,
AGT, BCHE, SNCAIP, CCNE2, TMX1, AREG, PLIN2, HOPX, GLRX2, AMD1, HNMT, CHMP4A, WT1, BEX1, PHLDA1, APOBEC3G, SNX10, HEBP1, TSNAX, MYL9, KLHL23, TNFAIP6, BAD, EMP3, NOX4,
LIF, CRYAB, RRP15, ARL6IP1, CD58, COTL1, CHL1, MARCKSL1, TNIK, SERPINE2, ALDH9A1, CRIP1, ST3GAL6, RNF139, RAP2A, GSTT1, DYNC1LI2, OLIG2, MSMO1, TMEM45A, FERMT2, GFAP, ALCAM, RAMP1, PSMC6,
PLPPR1, CYBA, KLF10, PDGFC, EPN2, EPS8, SLC25A11, EFNB3, CITED2, HSPH1, AZGP1, LGMN, COG2, PHTF2, MEF2C, PEG3, MT1M, CLDN1, FUT8, NFKB2, PTGER3, PBLD, GPX1, ANXA10, EGR3,
EEF1A2, PLOD2, TUBA1A, SERPIND1, AK4, ALDH2, GPR137B, CTSH, OVGP1, PLCB1, PLA2G15, HAT1, CST3, GINS1, SELENOT, KCNF1, EIF5A, IRF8, CXCL12, CALML5, SLC24A3, ZFAND6, IL11RA, GNG12

Down-regulated or lower (250):
GMCL1, MFAP4, SGCE, SETBP1, EML1, CLNS1A, KRT5, GNAS, TP53I3, ADIRF, DHRS11, FZD7, ADAMTS1, ADA2, TRIM36, DEFA4, MID1, MECOM, WNT5B, KRT7, MMP12, UPK1B, ZNF43, WNK1, KRT17,
EIF4A2, SLC25A37, TCIM, RPA3, POPDC3, GALNT14, ELMO1, PGD, SERPING1, DPYD, P2RY13, TRIM29, MBOAT2, KMT2A, ROBO1, KANK2, KLF5, ZFAND5, STN1, CHAC1, ADARB1, CEACAM6, CHN1, GNAI1, SORL1,
TNFAIP2, EPS8L2, CEACAM7, S100A9, NDNF, S100A12, XK, ANGPT1, PPL, MAGEA1, NUP50, NKX3-1, AUTS2, BPI, THEMIS2, CLU, ADGRL2, ANOS1, PLAT, GJA1, SLC20A1, XPO7, KRT15, S100A8, TSC2,
USP34, CSRP2, OXA1L, MKNK2, KRT6A, CDCA4, DSG3, CPB1, CYP4B1, OLFM4, ITGA8, PABPC4, CXADR, STAB1, SLCO3A1, SLC14A1, CFD, ZFP36L2, CSTA, CADM1, MAGEA4, ESRP1, ITSN1, FAM107A, ZW10,
ALDH1A1, GAA, TRMT61B, CH25H, WWC3, TMPRSS4, SELL, CD302, DOCK9, GPI, SMAD7, ALDOA, UBE3C, ACLY, ASXL2, TGM2, CYREN, PLXNB2, ERG, CYTL1, SLC7A11, LEF1, SERPINB3, STT3A, PLCB4,
CYB5R2, ID3, KDR, KRT14, SMARCA4, NOTCH3, RUNX3, ALG8, TSPAN14, EYA1, MAP7, MTUS1, HMG20B, LPIN1, FXYD5, MYH11, TARBP1, TP63, FBN2, ZNF217, EIF2S3, PLPP2, CD93, FBLN1, FCN1,
IKZF1, CRISP3, REPIN1, MUC4, SNAI2, EDN3, LAMB1, ANKS1A, PGF, PODXL, SMAGP, DAAM2, TKT, HMOX1, COX6B1, FGFR3, EDNRA, REXO2, CEACAM8, G6PD, KRT13, ZNF423, THBD, S100A2, KCTD12,
CD163, ISL1, FZD6, GABRE, CENPE, MYLIP, CTSC, COL15A1, DEPP1, MAGEA6, HTRA2, EPHA3, GULP1, KDM5D, RGS5, MAGEA12, AKR1B1, FABP5, POLR2I, EDEM1, ZNF185, WFDC2, OLFML2B, PCOLCE2, IGLL1,
ZC3HAV1, ASAP1, STC1, AHNAK2, CCL18, ICAM1, MAGEA3, SLPI, SERPINB4, COL7A1, SPG11, SVIL, BTBD3, TWIST1, VWA8, SIK1, BAG1, AKR1C3, RARRES1, CDA, PLAC8, ZNF586, MYO1D, ID1, FCGR3B,
LARP1, ARHGAP32, NLRP2, SCGB1A1, CHGB, PCOLCE, BPGM, GIMAP6, OSBPL1A, LIMCH1, TACSTD2, PCBP1, AGTR1, RRAGD, FGFR2, WFDC1, CD14, ENPP2, SLC2A5, DPAGT1, VWF, ASS1, TBX3, ASAP2, NCOA1

Gene set: SA-1458689
